Set: K562 TRANYLCYPROMINE 100NM 24H
Species: Homo sapiens
Database: Enrichr library Sciplex Drug Perturbation Signatures 2025
Set type: genes differentially expressed after treatment with a drug or compound
Resource: https://jaspar.elixir.no/

Up-regulated or higher (498):
ACSL3 ACTG1 ACTN4 ACTR3C ADAM10 ADAMTS14 ADCY7 AFG2A AGAP1 AGO3 AHCYL2 AHI1 AHNAK AIG1 AK1 ALCAM ALDH1A2 ALG8 ALKBH1 ANKRD28 ANXA7 APOE APPBP2 ARFGEF1 ARFIP1
ARHGAP11A ARHGAP11B ARHGAP15 ASCC3 ASH1L ASXL2 ATAD2 ATF6 ATG10 ATM ATP2B1 ATP6AP2 ATP9B ATXN10 B3GALNT2 BAZ1B BCAS3 BCL2L1 BDP1 BIRC6 BMP2K CALR CAMTA2 CAP1 CAPZB
CBFB CBX5 CCDC14 CCDC18 CCNI CCNY CD47 CD53 CDC37 CDC42BPA CDC42BPB CDK19 CDKAL1 CDT1 CENPF CENPP CEP76 CEPT1 CFDP1 CHAF1A CHCHD3 CHEK1 CHST11 CIZ1 CLIC1
CLNS1A CLTCL1 CLYBL CMSS1 CNOT4 CNOT6L CNTN5 COG5 COMMD1 COMT COPA COPZ1 COX6A1 COX6C COXFA4 CPED1 CREB1 CSDE1 CST3 CTCF CTNNA1 CUL7 CXXC5 DAD1 DCAF7
DENND1B DIAPH3 DIP2A DIS3L2 DLGAP3 DLGAP5 DNAAF9 DNAJC6 DOCK11 DPP8 DPY19L1 DPY19L4 E2F3 EDARADD EEF2 EIF3A ELP4 ENO1 ENOX2 EPB41L2 EPC2 ERC1 ERCC8 ERGIC1 ESYT1
ETFA EVI5 EVL EXOC4 EXOC6B EZH2 EZR FAM120B FAM13A FAM178B FANCA FANCC FAR1 FARS2 FASTKD4 FBXO42 FBXW8 FCHSD2 FDFT1 FGD6 FHIT FNBP1 FOXK2 GALK2 GAPDH
GBE1 GFRA1 GLCCI1 GLO1 GOLGB1 GPC5 GPCPD1 GPHN GSE1 GSPT1 GSTP1 H3-3B H3C4 HACD3 HBA1 HBE1 HBG1 HBG2 HDGF HELZ HERC2 HIC2 HIF1A HLCS HMGA1
HNRNPA3 HNRNPU HSF1 HSPA5 HSPB1 IARS1 IGF2BP1 IGFBP4 IL23R ILF2 INO80D INPP5F INTS4 IQGAP2 ITFG1 ITGA5 KAT2B KCNH2 KIAA0319L KIAA1958 KIF13A KIF14 KIF20B KIF21A KIF2A
KLF3 KLHDC10 KMT2C KMT2D KRT18 KRT19 KRT8 LAMP2 LARP1 LARS1 LDHA LETMD1 LMAN2 LMNA LNPEP LNPK LOC112694756 LONP2 LOXL2 LRRC41 LTBP4 LYN MAML2 MAP4K4 MAPKAP1
MBOAT7 MBTD1 MBTPS1 MCM5 MED13 METAP1D MFGE8 MICU1 MINK1 MIPOL1 MKNK2 MLEC MLXIP MMAB MMADHC MRPS21 MTDH MTG2 MTHFD1L MUSK MYCBP2 MYDGF MYH9 MYO9A MZT2A
NCAPD3 NCAPG2 NCKAP1 NCOA3 NCOA6 NDUFS8 NEDD4 NFIA NGLY1 NIPBL NIPSNAP1 NLRP1 NR3C1 NRAS NRCAM NRXN3 NUCB1 NUDT3 NUP210 NUP54 P2RX1 P4HB PABPC1 PACS1 PACSIN2
PARG PCM1 PDIA6 PDLIM5 PEAK1 PES1 PEX6 PHIP PHKB PHTF2 PIP5K1A PKIB PKM PKP4 PLCB1 PLEC PLEKHA5 POLR1B POLR2A POTEF PPHLN1 PPP1R10 PPP3CA PRIM1 PRIM2
PRKAA1 PRKD2 PRKDC PRKRIP1 PRPF6 PRR14L PRRC2C PRSS2 PSMB1 PTDSS1 PTGES2 PTP4A2 PTPRA PTRH2 R3HDM1 RALA RAN RAP1A RBBP6 RBFOX2 RBM28 RBM6 RCSD1 RELCH RELN
RESF1 REV3L RFX7 RHAG RHCE RLF RNF149 RNF24 RNFT2 RPL12 RPL13A RPL14 RPL15 RPL18 RPL19 RPL23 RPL23A RPL32 RPLP0 RPLP1 RPLP2 RPS14 RPS17 RPS2 RPS24
RPS27 RPS29 RPS4X RPS6KA3 RPS8 RSL1D1 RTF2 RTL8C RTN3 SAMD4A SAP130 SATB2 SCAF8 SCAMP2 SCFD1 SCN9A SDCCAG8 SEC16A SEC31A SEMA3C SEPTIN6 SERBP1 SETD3 SF3B3 SFTPA2
SGMS1 SH2B3 SHROOM1 SIN3A SLC25A21 SLC25A37 SLC38A10 SLC39A11 SLC39A6 SLC6A8 SLC7A5 SLIRP SMARCC2 SMC6 SMG1 SNAPC3 SNRPD2 SNX13 SORT1 SP3 SPG11 SPNS1 SPPL2B SPTLC1 SRRM1
SRSF11 SRSF4 STEAP1B STIM1 STK38 STRBP SUMO2 SUN2 SUPT16H SURF4 SYNGR2 SYTL2 TATDN3 TBL1X TDG TENM1 TFCP2 TFPI TFRC THADA THOC2 TK1 TLK1 TLN1 TMED9
TMEM164 TMEM165 TMEM245 TMSB10 TNNT1 TOP2A TOP3A TPGS2 TPT1 TRAK1 TRAPPC9 TRIM37 TRIM56 TRNAU1AP TTC28 TTC3 TTC7B TUBA1B TUBB TXNDC11 TXNRD1 UBA2 UBC UBE2D2 UBE2E1
UBE2I UBE2L3 UBE2Z UBE3D UBR2 UBR4 UFD1 UGGT1 UQCRH USO1 USP14 USP32 USP47 USP54 UVRAG UXS1 VEGFA VIM VPS13C VPS13D VPS54 VTI1A WARS1 WBP11 WDR13
WDR33 WDR70 WDR83OS WWOX XKR3 XRRA1 YIF1B YWHAB ZBTB35 ZBTB43 ZDHHC14 ZHX3 ZNF146 ZNF3 ZNF367 ZNF429 ZNF518A ZNF519 ZNF638 ZNF675 ZNF74 ZNF800 ZNF83

Down-regulated or lower (499):
AAK1, AATF, ABCA7, ABCB10, ABCB7, ABHD3, ABL1, ABL2, ACBD6, ACSS2, ADAMTS3, ADD3, ADGRB3, ADGRV1, AFF4, AGPAT5, ALG13, ANAPC11, ANAPC16, ANKRD12, ANKS1A, ANO10, ANP32A, AP2A1, ARFGEF2,
ARHGAP18, ARHGAP21, ARHGAP25, ARHGAP6, ARHGEF12, ARID3B, ARID4B, ARL15, ARL5A, ARL8B, ARMH3, ATAD2B, ATAD3A, ATP13A3, ATP2B4, ATP5MC1, ATXN2, ATXN3, BAG4, BAZ2B, BBX, BCOR, BLTP1, BLTP2, BMPR1A,
BRD4, BST2, BTF3L4, BUB1, CABIN1, CADM2, CAMKMT, CANX, CAPN2, CAPZA2, CARD11, CARM1, CARS1, CBL, CC2D1A, CCAR1, CCDC91, CCNF, CCT3, CD44, CDC14A, CDK13, CDK17, CELF1, CERT1,
CHD1, CHD4, CHD6, CHMP4B, CKAP2, CLASP2, CLIP1, CLTC, CNTNAP2, COMMD10, CORO1C, CPEB4, CREB3L1, CSMD1, CTBP2, CTNNBIP1, CTNNBL1, CTPS1, CUX1, DAPK1, DBF4B, DCTN5, DCUN1D1, DDX39B, DDX52,
DDX56, DENND4A, DENND5A, DGCR2, DHX15, DHX36, DIAPH1, DIS3L, DMD, DNAH14, DNAH8, DNAJC1, DNAJC2, DNAJC21, DNMT3B, DNPEP, DROSHA, DYNC1H1, ECD, EEA1, EFTUD2, EIF4G2, EIF4G3, ELAPOR2, ELOVL6,
ELP2, ELP6, ERBIN, ERP44, ESRRA, ESRRB, ETNK1, EXOC6, EXOSC10, EYA3, FAH, FAM168A, FAM171A1, FBXL13, FBXO11, FBXO28, FBXO46, FBXW7, FER, FGF13, FKBP5, FLNB, FTL, FYN, GALNT5,
GART, GCLM, GDA, GFM1, GGT7, GIPR, GMPR, GMPS, GNAQ, GNE, GNGT1, GOLGA4, GOLPH3L, GPBP1, GTF2H1, GTF2I, H2AC6, HIP1, HIVEP1, HMBOX1, HMG20B, HMMR, HNRNPD, HNRNPR, HS2ST1,
HSPD1, HUWE1, IFNAR1, IGF2BP2, IGF2BP3, IMMP1L, IMMP2L, INTS7, IPO7, IPO9, IQGAP1, ISG20L2, ITFG2, ITPK1, JAK1, JAK2, JMJD1C, JPT1, KANSL1, KAT6A, KAT6B, KATNBL1, KAZN, KCNK1, KCNQ5,
KCTD20, KDELR1, KDM6A, KIAA1328, KMT2A, KMT5B, KNL1, LARP1B, LARP4, LDLR, LIMS1, LIN28B, LIN52, LMBR1, LRBA, LRP5, LRRFIP1, LUZP1, LYPLA1, LYRM4, MACF1, MAN1A1, MAN1A2, MAP2K1, MAP2K5,
MAP3K20, MAP3K5, MAP4, MAP4K3, MAPK1, MAPK14, MAPK6, MARCHF3, MARCHF8, MBNL1, MCAM, MECP2, MEF2C, MEIS2, METTL16, MFN2, MGAT5, MIA3, MKLN1, MOB1B, MOB3B, MPC1, MPZL1, MRPS16, MRPS27,
MRTFA, MSN, MTCH2, MTFR1, MYBBP1A, MYL4, MYO1D, N4BP2L2, NAA25, NAA40, NACC1, NADK, NAPG, NARS1, NAV1, NEK1, NEK7, NF1, NFAT5, NFE2, NFX1, NME7, NMT1, NOL4L, NONO,
NOP58, NPLOC4, NPM1, NR1H2, NR2F6, NR6A1, NT5C2, NUDT5, NUFIP2, NUMB, NUP160, NUP93, NVL, OGDH, OIP5, OTUD4, P3H1, P4HA1, PAIP2, PARP4, PAXBP1, PAXIP1, PBRM1, PCSK7, PDCD10,
PDCD11, PDE3B, PDE6D, PDIA3, PELI1, PEX14, PFDN2, PFKFB3, PFKP, PHF14, PHYKPL, PI4KA, PICALM, PIEZO1, PIF1, PIP4K2A, PKN2, PKN3, PLA2G12A, PMEPA1, POLA1, POLK, POLR1A, POM121C, PPA2,
PPIB, PPIL2, PPM1E, PPM1F, PPM1H, PPP2R2D, PPP2R5C, PPP6R2, PPP6R3, PRELID2, PRKCB, PRKCI, PROC, PROS1, PRPF38B, PRPF40A, PRRC2A, PSME4, PTBP1, PTCD3, PTEN, PTH2R, PTK2B, PUDP, PUM2,
PUM3, QKI, QRICH1, RAB1A, RAB6A, RAB7A, RABEPK, RABGAP1L, RAI1, RANBP9, RAP1B, RASSF3, RBM12B, RBM15, RBM41, RBPJ, RCC1, REEP3, RFC2, RFX2, RHBDD1, RHEB, RHOH, RIMKLB, RINT1,
RNF213, RNF38, RNGTT, RPL22, RRP1B, RTTN, RUNX1, RYBP, SAMSN1, SAMTOR, SBF2, SBNO2, SCAND3, SENP7, SERPINA2, SETD2, SIK3, SLC16A1, SLC25A15, SLC25A3, SLC25A42, SLC2A3, SLC38A1, SLC6A4, SLC6A6,
SLC7A11, SLC9A1, SLCO2B1, SMAP1, SMARCA4, SMC1A, SMYD3, SNX29, SNX3, SNX9, SON, SORCS1, SOX5, SPTBN1, SQSTM1, SRBD1, SREBF1, SSH2, ST3GAL2, ST8SIA6, STK24, STRN3, STX2, STYXL1, SUSD1,
SYNJ2, TAB2, TBC1D22B, TBL1XR1, TCF12, TCF25, TCP1, TENT2, TET2, TFDP2, TFR2, TIAM2, TIMP1, TJP1, TMEM120B, TMEM161B, TNFRSF10A, TNIK, TNKS2, TNPO2, TOP1, TOP2B, TOPBP1, TOR1AIP2, TPP2,
TRAPPC10, TRIM24, TRIM28, TRPC4AP, TRPS1, TSC22D2, TSLIG1, TTC1, TUBB6, UBAP2, UBE3A, UBE4B, UBL4A, UBN2, UBP1, UBR1, UBR5, UBXN2A, UPF3A, URB1, USP15, USP24, USP3, USP34, USP42,
USP48, USP6NL, VPS35, VWA8, WAC, XPOT, XPR1, YES1, YJU2B, YWHAG, ZC3HC1, ZCCHC7, ZCCHC8, ZFAND3, ZFPM2, ZKSCAN1, ZMYM4, ZMYM5, ZMYND8, ZNF106, ZNF280D, ZNF430, ZNF431, ZNF609
